Imiquimod (maleate)_COLO 205
Homo sapiens, Harmonizome dataset Tahoe Therapeutics Tahoe 100M Perturbation Atlas

Imiquimod (maleate) perturbation in COLO 205 cell line (Tahoe Therapeutics)

Set type: drug perturbation
Association: gene-drug perturbation associations by differential expression of gene following drug perturbation
Measurement: gene expression by RNA-seq

Increased expression (100):
- FNIP1 (folliculin interacting protein 1)
- P4HA1 (prolyl 4-hydroxylase subunit alpha 1)
- MGAT5 (alpha-1,6-mannosylglycoprotein 6-beta-N-acetylglucosaminyltransferase)
- FNDC3B (fibronectin type III domain containing 3B)
- ATP2C2 (ATPase secretory pathway Ca2+ transporting 2)
- NPEPPS (aminopeptidase puromycin sensitive)
- GMDS (GDP-mannose 4,6-dehydratase)
- TSC22D2 (TSC22 domain family member 2)
- MBNL2 (muscleblind like splicing regulator 2)
- GOLGA4 (golgin A4)
- AP3B1 (adaptor related protein complex 3 subunit beta 1)
- PGK1 (phosphoglycerate kinase 1)
- ENO1 (enolase 1)
- GNPDA1 (glucosamine-6-phosphate deaminase 1)
- TRIO (trio Rho guanine nucleotide exchange factor)
- ERO1A (endoplasmic reticulum oxidoreductase 1 alpha)
- ESYT2 (extended synaptotagmin 2)
- FTH1 (ferritin heavy chain 1)
- PTEN (phosphatase and tensin homolog)
- RNF149 (ring finger protein 149)
- ATP1B1 (ATPase Na+/K+ transporting subunit beta 1)
- GBE1 (1,4-alpha-glucan branching enzyme 1)
- PDK3 (pyruvate dehydrogenase kinase 3)
- PAN3 (poly(A) specific ribonuclease subunit PAN3)
- DLG1 (discs large MAGUK scaffold protein 1)
- BNIP3L (BCL2 interacting protein 3 like)
- NDRG1 (N-myc downstream regulated 1)
- MSI2 (musashi RNA binding protein 2)
- SQSTM1 (sequestosome 1)
- BHLHE40 (basic helix-loop-helix family member e40)
- MED13 (mediator complex subunit 13)
- SEC31A (SEC31 homolog A, COPII component)
- WDR45B (WD repeat domain 45B)
- PTK2 (protein tyrosine kinase 2)
- HSPA5 (heat shock protein family A (Hsp70) member 5)
- SEC24D (SEC24 homolog D, COPII component)
- GAPDH (glyceraldehyde-3-phosphate dehydrogenase)
- SCD (stearoyl-CoA desaturase)
- TFG (trafficking from ER to golgi regulator)
- PLIN2 (perilipin 2)
- ZKSCAN1 (zinc finger with KRAB and SCAN domains 1)
- RNMT (RNA guanine-7 methyltransferase)
- PTP4A2 (protein tyrosine phosphatase 4A2)
- HELZ (helicase with zinc finger)
- SPDYA (speedy/RINGO cell cycle regulator family member A)
- PLOD2 (procollagen-lysine,2-oxoglutarate 5-dioxygenase 2)
- ESRP1 (epithelial splicing regulatory protein 1)
- COPB1 (coat protein complex I subunit beta 1)
- RAB1A (RAB1A, member RAS oncogene family)
- FTL (ferritin light chain)
- OGA (O-GlcNAcase)
- GFPT1 (glutamine--fructose-6-phosphate transaminase 1)
- H1-0 (H1.0 linker histone)
- GRK3 (G protein-coupled receptor kinase 3)
- SLC2A1 (solute carrier family 2 member 1)
- SREBF2 (sterol regulatory element binding transcription factor 2)
- KMT2C (lysine methyltransferase 2C)
- RLF (RLF zinc finger)
- MACC1 (MET transcriptional regulator MACC1)
- YME1L1 (YME1 like 1 ATPase)
- ATXN1 (ataxin 1)
- SCFD1 (sec1 family domain containing 1)
- CD46 (CD46 molecule)
- PDXDC1 (pyridoxal dependent decarboxylase domain containing 1)
- RBPJ (recombination signal binding protein for immunoglobulin kappa J region)
- BIRC6 (baculoviral IAP repeat containing 6)
- GPBP1 (GC-rich promoter binding protein 1)
- MRPS6 (mitochondrial ribosomal protein S6)
- USP34 (ubiquitin specific peptidase 34)
- DDIT4 (DNA damage inducible transcript 4)
- ABCC3 (ATP binding cassette subfamily C member 3)
- SUCO (SUN domain containing ossification factor)
- COPA (coat protein complex I subunit alpha)
- UBC (ubiquitin C)
- RAB11FIP1 (RAB11 family interacting protein 1)
- P4HB (prolyl 4-hydroxylase subunit beta)
- HP1BP3 (heterochromatin protein 1 binding protein 3)
- IGFBP3 (insulin like growth factor binding protein 3)
- SPATA13 (spermatogenesis associated 13)
- FBXO42 (F-box protein 42)
- N4BP2L2 (NEDD4 binding protein 2 like 2)
- USPL1 (ubiquitin specific peptidase like 1)
- CALU (calumenin)
- RAB6A (RAB6A, member RAS oncogene family)
- GAPVD1 (GTPase activating protein and VPS9 domains 1)
- NEDD9 (neural precursor cell expressed, developmentally down-regulated 9)
- ERRFI1 (ERBB receptor feedback inhibitor 1)
- NFE2L2 (NFE2 like bZIP transcription factor 2)
- MORF4L2 (mortality factor 4 like 2)
- HSP90AA1 (heat shock protein 90 alpha family class A member 1)
- PIK3C2A (phosphatidylinositol-4-phosphate 3-kinase catalytic subunit type 2 alpha)
- NMU (neuromedin U)
- RAPGEF1 (Rap guanine nucleotide exchange factor 1)
- ADAM17 (ADAM metallopeptidase domain 17)
- ERBIN (erbb2 interacting protein)
- ACSS2 (acyl-CoA synthetase short chain family member 2)
- ZMYM2 (zinc finger MYM-type containing 2)
- TJP2 (tight junction protein 2)
- NT5C3A (5'-nucleotidase, cytosolic IIIA)
- CLOCK (clock circadian regulator)

Decreased expression (100):
- EPSTI1 (epithelial stromal interaction 1)
- STAT1 (signal transducer and activator of transcription 1)
- MX1 (MX dynamin like GTPase 1)
- NCKAP5 (NCK associated protein 5)
- RNF43 (ring finger protein 43)
- LCN2 (lipocalin 2)
- CHST11 (carbohydrate sulfotransferase 11)
- B2M (beta-2-microglobulin)
- LMO7 (LIM domain 7)
- SP100 (SP100 nuclear body protein)
- PHF3 (PHD finger protein 3)
- DNAJC15 (DnaJ heat shock protein family (Hsp40) member C15)
- TMC5 (transmembrane channel like 5)
- RNF213 (ring finger protein 213)
- PARP9 (poly(ADP-ribose) polymerase family member 9)
- PARP14 (poly(ADP-ribose) polymerase family member 14)
- RABGAP1L (RAB GTPase activating protein 1 like)
- IFNGR1 (interferon gamma receptor 1)
- BICRAL (BICRA like chromatin remodeling complex associated protein)
- MAP7 (microtubule associated protein 7)
- MAP3K5 (mitogen-activated protein kinase kinase kinase 5)
- BPTF (bromodomain PHD finger transcription factor)
- IL20RA (interleukin 20 receptor subunit alpha)
- CPEB4 (cytoplasmic polyadenylation element binding protein 4)
- C6orf132 (chromosome 6 open reading frame 132)
- SLC12A2 (solute carrier family 12 member 2)
- EPHB2 (EPH receptor B2)
- MEIS2 (Meis homeobox 2)
- ARGLU1 (arginine and glutamate rich 1)
- RALGAPA2 (Ral GTPase activating protein catalytic subunit alpha 2)
- VMP1 (vacuole membrane protein 1)
- PLSCR1 (phospholipid scramblase 1)
- RIGI (RNA sensor RIG-I)
- ANKHD1 (ankyrin repeat and KH domain containing 1)
- PLCB1 (phospholipase C beta 1)
- SMAD3 (SMAD family member 3)
- ENOX1 (ecto-NOX disulfide-thiol exchanger 1)
- SYNE2 (spectrin repeat containing nuclear envelope protein 2)
- DOCK1 (dedicator of cytokinesis 1)
- DSCAM (DS cell adhesion molecule)
- IFI6 (interferon alpha inducible protein 6)
- FMN1 (formin 1)
- ZNFX1 (zinc finger NFX1-type containing 1)
- PATJ (PATJ crumbs cell polarity complex component)
- DDX60 (DExD/H-box helicase 60)
- TC2N (tandem C2 domains, nuclear)
- MACF1 (microtubule actin crosslinking factor 1)
- TRERF1 (transcriptional regulating factor 1)
- YWHAZ (tyrosine 3-monooxygenase/tryptophan 5-monooxygenase activation protein zeta)
- ETV6 (ETS variant transcription factor 6)
- TUFT1 (tuftelin 1)
- NRIP1 (nuclear receptor interacting protein 1)
- ELOF1 (elongation factor 1)
- STAT3 (signal transducer and activator of transcription 3)
- LPP (LIM domain containing preferred translocation partner in lipoma)
- DDX60L (DExD/H-box 60 like)
- HDAC4 (histone deacetylase 4)
- DDX5 (DEAD-box helicase 5)
- RBM39 (RNA binding motif protein 39)
- LRCH1 (leucine rich repeats and calponin homology domain containing 1)
- CHST15 (carbohydrate sulfotransferase 15)
- PTBP3 (polypyrimidine tract binding protein 3)
- IRS2 (insulin receptor substrate 2)
- MAN1A1 (mannosidase alpha class 1A member 1)
- B4GALT5 (beta-1,4-galactosyltransferase 5)
- CTNNA1 (catenin alpha 1)
- TBL1XR1 (TBL1X/Y related 1)
- SMYD3 (SET and MYND domain containing 3)
- BTBD9 (BTB domain containing 9)
- FAAH2 (fatty acid amide hydrolase 2)
- BABAM2 (BRISC and BRCA1 A complex member 2)
- NAALADL2 (N-acetylated alpha-linked acidic dipeptidase like 2)
- EFNB2 (ephrin B2)
- ADAR (adenosine deaminase RNA specific)
- ITGA2 (integrin subunit alpha 2)
- IFIT3 (interferon induced protein with tetratricopeptide repeats 3)
- CLYBL (citramalyl-CoA lyase)
- MAP2K6 (mitogen-activated protein kinase kinase 6)
- UBR5 (ubiquitin protein ligase E3 component n-recognin 5)
- MX2 (MX dynamin like GTPase 2)
- NKD1 (NKD inhibitor of Wnt signaling pathway 1)
- OARD1 (O-acyl-ADP-ribose deacylase 1)
- MAGI3 (membrane associated guanylate kinase, WW and PDZ domain containing 3)
- CFAP44 (cilia and flagella associated protein 44)
- TSHZ2 (teashirt zinc finger homeobox 2)
- PARP4 (poly(ADP-ribose) polymerase family member 4)
- SHB (SH2 domain containing adaptor protein B)
- ITGA1 (integrin subunit alpha 1)
- IRF1 (interferon regulatory factor 1)
- SRRM2 (serine/arginine repetitive matrix 2)
- UBR2 (ubiquitin protein ligase E3 component n-recognin 2)
- GOLGB1 (golgin B1)
- EPCAM (epithelial cell adhesion molecule)
- TRIM44 (TRIM family member 44)
- EXT1 (exostosin glycosyltransferase 1)
- IFIH1 (interferon induced with helicase C domain 1)
- TRIM25 (tripartite motif containing 25)
- RAD51B (RAD51 paralog B)
- PABPC1 (poly(A) binding protein cytoplasmic 1)
- SAMD12 (sterile alpha motif domain containing 12)
